GSE139987 1 V 0 ROSIGLITAZONE MOUSE
Mus musculus, Enrichr library RummaGEO DrugPerturbations 2025

Study: GSE139987
Set type: genes differentially expressed after treatment with a drug or compound
Resource: https://rummageo.com/

Up-regulated or higher (947):
Abca13, Abca4, Abca5, Abca7, Abca9, Abcb1b, Abcc1, Abcc4, Abcc6, Abcg1, Abhd6, Abhd8, Acaa2, Acacb, Acer2, Ackr5, Acot11, Acsl4, Acss1, Acss3, Acvr1b, Adam22, Adamts12, Adamts14, Adamts5,
Adamtsl2, Adamtsl3, Adamtsl4, Adgra1, Adgrf5, Adgrg1, Adgrl1, Adra1d, Adrb1, Aebp1, Afm, Agfg2, Aggf1, Agmo, Ahdc1, Ahi1, Aif1l, Ak1, Ak8, Akap7, Alb, Aldh3b1, Alg6, Alox12, Alox5,
Alpl, Anapc11, Angptl3, Ank2, Ankrd28, Ankrd39, Anxa3, Anxa6, Ap1m2, Apcdd1, Apmap, Apoc1, Apoc2, Apoe, Aqp2, Aqp6, Arhgap11a, Arhgap31, Arhgap33, Arhgef17, Arhgef3, Arhgef37, Arhgef9, Arid3a, Armcx4,
Asap2, Asb11, Asb15, Asph, Asrgl1, Atoh7, Atp13a4, Atp1a1, Atp1b2, Atp2a1, Atp2b2, Atp2b4, Atp4a, Atp6v0a4, Atp6v0d2, Atp6v1b1, Atp6v1c2, Atp6v1g3, Atp8a1, Avpr1a, Avpr2, Axin2, B3galt1, Bag4, Bbs1,
Bcam, Bcar3, Bcat2, Bex2, Bex4, Bgn, Bhmt, Birc2, Blnk, Bmp8a, Bmx, Boc, Brca2, C1qtnf2, Cacna2d1, Cadm4, Cadps2, Calb1, Camk1g, Camk2d, Capn15, Capn5, Cask, Casz1, Cav1,
Cav2, Cbr1, Cbx7, Ccbe1, Ccdc136, Ccdc141, Ccdc85a, Ccdc9b, Ccl19, Ccn2, Ccnd3, Cd164l2, Cd46, Cdc42ep1, Cdc42ep4, Cdc50b, Cdhr2, Cdk18, Cdkal1, Chd7, Chp1, Chrdl2, Chst15, Cited4, CKMT1B,
Clasp2, Cldn24, Cln3, Clrn1, Clu, Cnksr1, Cnksr3, Cnot12, Cntfr, Col13a1, Col18a1, Col26a1, Col27a1, Col6a1, Col6a2, Col6a3, Col8a1, Copz2, Coro2b, Cotl1, Cpa3, Cpeb3, Cpt1b, Crim1, Crip2,
Crispld2, Cry1, Cry2, Crybg3, Csnk1e, Cspg4, Csrp1, Ctif, Ctnnal1, Ctnnd1, Ctsk, Cuedc1, Cul7, Cwh43, Cxcl12, Cyb5rl, Cpn1, Cyp1b1, CYP21A2, Cyp24a1, Cyp27b1, Cyp2s1, Cyth3, Daam2, Dab2ip,
Dbn1, Dennd2a, Dennd2b, Dennd2d, Dhrs7, Dkk3, Dlg5, Dlx5, Dnah11, Dnah5, Dnai7, Dnajb5, Dock7, Gpt, Dpyd, Dscaml1, Dsg2, Dtnb, Dtnbp1, Ecm1, Edaradd, Edn3, Ednra, Eepd1, Efcab10,
Efemp2, Efhc2, Efhd1, Efna5, Egf, Egflam, Ehd3, Ehf, Eif2ak4, Eif4b, Elac1, Elmod1, Emilin1, Eml1, Eml4, Endou, Eng, Enho, Entpd1, Epas1, Hlf, Epb41, Nbl1, Epb41l1, Epb41l2, Epb41l3, Epcam,
Ephb3, Ephb4, Epn3, Epor, Erbb2, Erich3, Ermp1, Esrrb, Esyt1, Etnk1, Etv4, Eva1c, Exoc3l2, Exoc3l4, Exph5, Extl1, F2r, F2rl2, Fads6, Fam107a, Fam110c, Fam133b, Fam135b, Fam174b, Fam20a,
Fam222a, Fam234b, Fam3c, Fam53b, Fanca, Fat4, Fbln5, Fbn1, Fbxo44, Fdft1, Fdxr, Fermt1, Fga, Fgf12, Fgg, Fhdc1, Fhit, Fibin, Fign, Fkbp5, Fli1, Flnb, Flot2, Flrt1, Flvcr1,
Fmnl2, Foxg1, Foxi1, Foxo1, Foxo3, Foxo6, Fpr1, Frmd4b, Frmd6, Fxyd1, Fzd2, Fzd7, G6pc1, Gabra3, Gadd45b, Gapt, Gata2, Gata3, Gata6, Gc, Gcat, Ggt5, Glb1l3, Gldc, Glud1,
Glul, Gmnn, Gnao1, Gnaz, Gnb5, Gpat3, Gpatch8, Gpc3, Gpr31, Gprasp3, Gprc5b, Gpx3, Grb14, Greb1, Grhl2, Grin2c, Grk5, Gstk1, Gsto1, Gstt1, Gucy1a1, Gucy1b1, Gypc, Gys1, Hacl1,
Hebp1, Heg1, Hepacam2, Heph, Hexa, Hhipl1, Hif3a, Hip1, Hipk1, Hk1, Hmgcs2, Hmgn3, Hmx2, Hnrnpdl, Hook1, Hoxd11, Hoxd8, Hoxd9, Hpd, Hpse2, Hrnr, Hsd11b2, Hsd3b1, Htr5a, Igf2bp2,
Ikzf4, Il1r1, Il33, Il36rn, Il5ra, Ildr1, Impa2, Inpp5a, Insrr, Irag1, Irf2bpl, Irs1, Isyna1, Itpr2, Itprip, Itpripl2, Itsn1, Jup, Kalrn, Kank2, Kcnb1, Kcne1, Kcne5, Kcng3, Kcnj1,
Kcnj10, Kcnk1, Kcnq1, Kctd1, KIAA1958, Kif26b, Kifap3, Kirrel1, Kiss1r, Kit, Klf13, Klhdc9, Klhl29, Klhl3, Klkb1, Kng1, Krabd3, Krt17, Krt7, Krt80, Kyat3, Kynu, L1cam, Lad1, Lama5,
Lamc1, Lamc2, Large2, Lbh, Lcn2, Ldlr, Lfng, Lgalsl, Lgr6, Lhfpl1, Lhx3, Lifr, Limch1, Lingo4, Lipt2, Litaf, Llgl2, Lmnb2, Loxl1, Loxl4, Lpar1, Lratd1, Lrfn3, Lrig3, Lrp1,
Lrrc32, Lrrc49, Lrrc8c, Lrrn1, Lss, Lta, Ltbp3, Ltc4s, Lurap1, Lyplal1, Lzts2, Maco1, Maff, Maged2, Magi2, Mal2, Malrd1, Maml3, Mamld1, Man1c1, Man2a1, Maob, Map10, Map2k1, Map2k3,
Map3k6, Map3k9, Map4, Map6d1, Mapk3, Mast4, Matn2, Mcf2l, Me2, Me3, Mecom, Mecp2, Megf8, Megf9, Meis1, Metrn, Mfge8, Mgat4a, Mgll, Mgst1, Mgst3, Mical2, Micall1, Mims2, Mitf,
Mnmip1, Mnt, Mpnd, Mpp2, Mpzl1, Mpzl2, Mrc2, Mreg, Mrtfa, Msi1, Mtnr1b, Muc1, Muc20, Mxra8, Myh1, Mymx, Myo19, Myo1b, Myo1c, Myo1d, Myo3b, Myof, Mypop, Myzap, N4bp2l1,
Nampt, Nav2, Nbea, Nbeal2, Nckap5, Ncor2, Ndrg1, Nectin2, Neo1, Net1, Neu3, Neurl1b, Nfatc2ip, Nfe2l1, Nhs, Nhsl3, Nid1, Ninl, Nkx2-4, Nnt, Myc, Nol3, Nop53, Nos1, Nox4, Nphp4,
Npnt, Npr1, Nr1i2, Nrbp2, Nt5dc3, Ntn4, Nudt4, Nup93, Oat, Oc90, Odf4, Olfml3, Optn, Or10w1, Osbpl5, Osbpl7, Oxgr1, P2ry2, P4htm, Pacsin2, Padi2, Pakap, Pappa, Pag1, Pappa2, Paqr3,
Parm1, Parva, Pax7, Pbxip1, Pcdh9, Pck1, Pcnt, Pcolce, Pcsk1n, Pde1c, Pde3a, Pde3b, Pde4b, Pde4d, Pde8b, Pdgfra, Pdk1, Pdlim1, Pdp1, Pdxk, Pear1, Peli2, Per2, Pfkl, Pfkm,
Pgam2, Pgcka1, Pgrmc1, Phactr1, Phf20, Pi15, Pik3r3, Pip5k1b, Pkdcc, Pklr, Pkm, Plaat1, Plat, Plcb4, Plch1, Plekhd1, Plekhg1, Plekhg6, Plekhh3, Plpp1, Plppr1, Plppr4, Plxna1, Plxnb1, Pmepa1,
Pnma8b, Ppara, Ppp1r14a, Ppp1r1a, Ppp2r3a, Prdm16, Prdm5, Prdx4, Prelp, Mbp, Prickle1, Prkd1, Prodh2, Prr12, Ptges, Ptgfr, Ptgis, Ptgs1, Ptk7, Ptpn14, Ptprd, Ptprf, Pvalb, Tns1, Pygb,
Pygl, Qsox1, R3hdml, Rab15, Rab27b, Rab31, Rad18, Rai2, Ralgapa2, Rap1gap2, Raph1, Rarb, Rasd1, Rasd2, Rasgef1b, Rasl12, Rassf10, Rassf2, Rbm20, Rbms3, Rbpms, Rcn1, Rcan2, Rcn2, Reep6,
Rerg, Retreg1, Retsat, Rfc3, Rgs11, Rgs6, Rhbdl3, Rhbg, Rhcg, Rhobtb1, Rhpn2, Ripk4, Rnd2, Rnf150, Rnf157, Rnf208, Rnf43, Robo2, Rorc, Rpl12, Rpl36a, Rplp2, Rps6ka1, Rptn, Rtl4,
Rusc2, S100a16, S100g, S1pr3, Sack1f, Samd14, Samd7, Sbno2, Sbsn, Scg5, Scin, Scn1b, Scn4b, Scn8a, Scnn1a, Scnn1b, Scnn1g, Scube3, Sdk2, Sec14l1, Sec16b, Selenow, Sema3a, Sema3b, Sema7a,
Septin4, Serpinc1, Sesn1, Sesn2, Sesn3, Sestd1, Setd7, Sfrp1, Sfxn2, Sfxn3, Sgms2, Spp1, Sgpp2, Sgsm1, Sh2d4a, Sh2d4b, Sh3bgrl3, Sh3bp1, Sh3bp4, Sh3kbp1, Sh3pxd2a, Sh3rf1, Shd, Shisa4, Shmt1,
Simc1, Sipa1l2, Slain2, Slc12a3, Slc12a8, Slc13a2, Slc13a3, Slc16a5, Slc16a6, Slc16a7, Slc19a1, Slc1a5, Slc25a35, Slc26a4, Slc27a1, Slc29a1, Slc2a1, Slc2a4, Slc2a9, Slc35g1, Slc38a3, Slc39a5, Slc41a3, Slc43a2, Slc43a3,
Slc44a1, Slc44a2, Slc44a3, Slc45a3, Slc4a1, Slc4a3, Slc4a9, Slc5a1, Slc5a11, Slc5a12, Slc5a9, Slc6a6, Slc6a8, Slc7a5, Slc8a1, Slco2b1, Slco4a1, Slfn14, Slitrk1, Smad6, Smim24, Smim36, Smpx, Smtnl2, Snai1,
Snx29, Xdh, Sort1, Sostdc1, Sp4, SPATA31F1, Specc1, Spink8, Spns2, Spns3, Spon1, Spred3, Spsb1, Sptbn2, Sqor, Srebf2, Srgap3, Srxn1, St14, St3gal5, St6gal1, Stab2, Steap2, Stim1, Stk32b,
Stk39, Ston1, Sulf2, Sult1a1, Susd1, Sv2a, Svep1, Syngap1, Syt17, Tacc1, Tacstd2, Tagln2, Tal2, Tamm41, Tanc1, Tarbp1, Tbx2, Tcaf2, Tcf23, Tchhl1, Tdrd3, Tent5b, Tesc, Tet1, Tfcp2l1,
Thbs1, Them6, Thsd4, Tigit, Tkt, Tmco4, Tmem117, Tmem132a, Tmem132b, Tmem150c, Tmem151b, Tmem171, Tmem213, Tmem218, Tmem52b, Tmem63a, Tmem65, Tmem72, Tmtc1, Tnfaip8, Tnfsf12, Tns2, Togaram2, Tom1l2, Top3b,
Tox3, Tppp, Trak1, Trerf1, Trh, Trim2, Trim68, Trmt9b, Trpm6, Trpv5, Tsen2, Tshr, Tshz2, Tspan1, Tspan7, Tspan8, Ttc38, Ttc39b, Ttll10, Ttn, Ttyh3, Tubb2a, Tubgcp6, Twsg1, Txndc16,
Txnip, Tyrp1, Ucp2, Usp28, Usp54, Vamp2, Vangl2, Vav3, Vegfd, Vipr1, Vps13c, Vsig10l, Vstm4, Wdhd1, Wdr72, Wdr91, Wfdc2, Wnk1, Wnk4, Wsb1, Wscd2, Xpnpep2, Ybx2, Ypel2, Zbtb16,
Zc3h3, Zcchc24, Zdhhc1, Zfp287, Zfp385b, Zfp41, Zfp467, Zfp516, Zfp579, Zfp609, Zfp629, Zfp687, Zmiz1, ZNF169, ZNF395, ZNF648, ZNF7, Znrf3

Down-regulated or lower (987):
A4gnt Aacs Abcc9 Abcd3 Abhd2 Abhd3 Abhd5 Abi1 Abr Acat1 Ace Acot12 Acot9 Acox1 Acp5 Acsm1 Acsm3 Acss2 Actl7b Acy3 Acyp2 Adam10 Adam17 Adamts1 Adcy7
Adgrl2 ADH1C Adhfe1 Adprhl1 Adrm1 Aff4 Afg2b Agps Aifm3 Akap9 Akirin2 Akr1b1 Akr1d1 Alx1 Amacr Amdhd2 Ammecr1l Amz2 Ankib1 Ankrd13c Ankrd34b Ankrd65 Ap3s1 Apbb2 Apln
Aplnr Arf4 Arfgef1 Arhgap10 Arhgap42 Arhgap45 Arih1 Arl14ep Arl5a Armc1 Arpp19 Arsg Asah1 Asah2 Asxl3 Atg14 Atg3 Atp11a Atp13a3 Atp6v0a2 Atpaf2 Atrnl1 Atxn10 Azgp1 B3galnt2
B3galt5 B4galt5 Baz1a Bbs7 Bcat1 Bccip Bco2 Bcs1l Bdh1 Bend5 Bicdl1 Blmh Blzf1 Bmp2k Bok Bpnt2 Braf Brap Brd2 Bsdc1 C1rl C8a Ca4 Cactin Cacul1
Cadm1 Calr Caml Capn7 Ca3 Casp8 Cblc Ccdc122 Ccdc170 Ccdc6 Cckar Ccnh Ccser1 Ccser2 Ccz1 Cd164 Cd180 Cd55 Cd72 Cdc50a Cdk6 Cdk7 Cdkl2 Cdkn2aip Ceacam16
Cemip2 Cep126 Cep192 Cers5 Cers6 Cert1 Chac2 Chd3 Chmp1b Chpt1 Chrdl1 Chrm3 Chst11 Chst7 Chuk Ciapin1 Clcn3 Clcn4 Cldn10 Cldn18 Clic5 Clint1 Clip4 Clptm1l Clpx
Cmtm4 Cmtm6 Cndp2 Cnot11 Cnot7 Coa7 Coasy Col19a1 Col6a6 Coprs Coq10a Coq10b Coro1c Cox15 Cpe Cpox Cpsf2 Cpt2 Crkl Crot Crtap Csad Csf1r Csgalnact1 Csnk1g3
Ctbs Ctdspl Ctps1 Ctr9 Ctsa Cttn Ctxn3 Cul1 Cul2 Cul3 Cul4b Cux1 Cxcl9 Cxcr5 Cyb561 Cyb5d2 Cyb5r1 Cyb5r3 Cybb Cyp2e1 Cyp4b1 Cyp51 Cyp7b1 Cys1 Dbp
Dcaf1 Dcaf10 Dcaf8 Dcp2 Dctn2 Dcun1d2 Ddi2 Ddx39a Ddx4 Degs2 Depdc1b Derl2 Dhx29 Dhx9 Diaph2 Dio1 Dlat Dnah9 Dnaja1 Dnaja4 Dnajb11 Dnajb9 Dnajc13 Dnajc2 Dnajc22
Dock2 Dock4 Dpagt1 Dpp7 Dpysl3 Dr1 Dusp16 Dusp19 Dusp22 E2f5 Ect2 Edem1 Edem2 Edem3 Edil3 Eef1akmt1 Eeig2 Ehhadh Eif4g2 Elavl1 Elovl1 Elovl7 Emx2 Entpd5 Eogt
Epdr1 Ephx2 Erc2 Ercc3 Ergic2 Eri2 Erich6b Erlec1 Erlin1 Erlin2 Ero1b Erp44 Esr1 Etfdh Etv1 Etv6 Evc Exo5 Exoc4 Fads2 Fads3 Fam114a2 Fam135a Fam50a Fam53c
Fam8a1 Far1 Fasn Fastkd1 Fastkd2 Fbxl2 Fbxl7 Fbxo22 Fbxo3 Fbxo36 Fbxo40 Fbxo7 Fbxw11 Fcamr Fgd3 Fgd4 Fgf1 Fgfr1op2 Fhl1 Fkbp1a Fmo5 Fras1 Frzb Fsaf1 Fuca2
Fut9 Rufy3 G3bp1 G3bp2 G6pc3 Gabbr2 Gabpa Gabpb1 Gabrb3 Galc Galns Galnt7 Gclc Gclm Gcnt1 Gcnt2 Gfm2 Gfpt1 Gfra1 Ggct Ghrl Gjb2 Glb1 Glis1 Glmp
Gls Glyr1 Gmpr Gnpda1 Golgb1 Golm2 Gpbp1 Gpd2 Gphn Gpr137b Grhpr Grid1 Grsf1 Grtp1 Gsap Gspt1 Gss Gtf2h1 Gtf2h3 Habp4 Hacd2 Hapstr1 Hbegf Hbs1l Hdac6
Hdhd2 Herc3 Herc4 Hexb Hltf Hmgb3 Hnf4g Hps5 Hs1bp3 Hs6st2 Hsd17b11 Hsd17b2 Hsp90ab1 Hspa14 Hspa4 Hspa5 Hspa9 Hspd1 Hsph1 Htatip2 Htra1 Hunk Hus1 Hykk Ide
Idi1 Ido2 Ift52 Igf2bp1 Igf2r Ikzf1 Il13ra1 Il15 Il22ra1 Il34 Il6st Il7r Immt Impa1 Inpp5f Ints4 Ints8 Invs Ipo8 Ipo9 Ireb2 Irf3 Irf6 Irx1 Itfg1
Itgax Itgb6 Itpk1 Itsn2 Ivd Jak1 Jak2 Josd1 Kansl1l Kcnh1 Kcnj8 Kctd2 Kdsr Khdrbs3 Kif1b Mpp1 Kif3b Klhl2 Kpna4 Krtcap3 Lacc1 Lactb Lama1 Lama4 Lap3
Larp1b Larp4 Lasp1 Lbr Lcor Ldhd Lepr Letm1 Lgals8 Lipa Lman1 Lmbrd2 Lonp2 Lonrf1 Lpcat3 Lpgat1 Lpl Sap25 Lrif1 Lrp11 Lrp6 Lrpprc Lrrc1 Lrrc55 Lrrc8b
Lrrk2 Lrtm3 Lsm4 Lsp1 Ly6e Lypla1 Lyrm4 Lztr1 Magt1 Malt1 Map3k15 Map3k4 Mapda Mapk6 Marchf1 Marchf6 Mark2 Mark3 Masp2 Mat2a Mat2b Mcm6 Med14 Med21 Med28
Mep1a Mep1b Mettl16 Mettl27 Mfap3l Mfn1 Mfng Mfsd11 Mfsd6 Mia3 Mien1 Mindy2 Mip Mkks Mkrn1 Mlec Mlh3 Mllt3 Mlycd Atr Mmel1 Mme Mmp13 Mob1b Mob3b
Mob4 Mocos Mogat1 Mogs Mpdz Mplkip Mpp2 Mpped2 Mpv17l Mrpl15 Mrpl57 Mrps2 Mrrf Mrs2 Ms4a14 Ms4a7 Msh6 Psap Mtfp1 Mtfr1 Mtor Mtrex Myef2 Myh10 Myo5a
Myom3 Myorg N4bp1 Nab1 Nadk Nans Nap1l1 Nap1l3 Napsa Naxd Ncbp2 Nceh1 Nckap1 Ncor1 Ndufaf1 Ndufaf4 Nek2 Nek4 Nek7 Neurl1a Nfya Nhlrc3 Nit1 Nkx3-1 Nlrc4
Nme4 Nme7 Noc2l Nol8 Npdc1 Nploc4 Npm3 Nr1d2 Nrbf2 Nrep Hrg Nsd2 Ntn1 Ntng1 Nudcd1 Nudt12 Nudt19 Nup50 Nutf2 Nwd2 Nxpe3 Osbpl3 Osbpl5 Osbpl8 Ostm1
Oxct1 P4ha1 P4hb Pafah2 Pak2 Pals1 Pals2 Pank1 Pank3 Papola Paqr7 Paqr9 Parp8 Pawr Pcdh17 Pcdh7 Pcnp Pctp Pde5a Pde6a Pde6d Pdgfb Pdgfd Pdia3 Pdilt
Pdk3 Pdzrn3 Pecr Penk Perp Pgam1 Pgam5 Ggt1 Pgm3 Phf20l1 Phkb Phldb2 Phlpp2 Pi4ka Pias4 Pigq Pikfyve Pisd Pkia Pknox1 Pla2g6 Plaa Plau Plcb2 Plcxd2
Plekha8 Pllp Plod2 Plxna4 Pm20d1 Pmpcb Pno1 Polh Pop1 Ppic Ppid Ppip5k2 Ppp3ca Ppp3cc Ppp4r3a Ppt2 Prdm1 Preb Prepl Prkaa2 Prkd3 Prlh Proc Proz Psen1
Psmc4 Psmc6 Psmd1 Psmd11 Psmd12 Psmd2 Psme4 Ptbp1 Ptchd1 Pten Ptgr3 Pth1r Ptn Ptpn22 Ptpra Ptprc Pum2 Rab11fip3 Rab1a Rab32 Rab38 Rab3ip Rab5a Rabep1 Rad23b
Raf1 Ralgds Ralgps2 Rangap1 Rap1a Rars2 Rbbp4 Rbm10 Rbm45 Rbms1 Rbsn Rdh10 Rdh5 Rdx Reep5 Rffl Rgl1 Rims2 Rinl Rlf Rmdn3 Rmnd1 Rnf11 Rnf128 Rnf145
Rnf180 Rnf213 Rnf25 Rnf39 Rnft1 Ror1 Rpn2 Rpp40 Rrm2b Rtn4ip1 Rufy1 Samd8 Sap30 Satb2 Sbno1 Scai Scamp2 Cd36 Scrn3 Scyl2 Sdc2 Sde2 Sec14l3 Sec23ip Secisbp2l
Sel1l3 Selenop Sema3c Senp2 Senp5 Sepsecs Serp1 Serpinf2 Serpinh1 Set Sft2d1 Sgta Sh3glb1 Shisa5 Shoc1 Shtn1 Sinhcaf Slc10a5 Slc12a2 Slc16a11 Slc16a12 Slc16a13 Slc17a3 Slc1a1 Slc1a4
Slc22a2 Slc22a6 Slc22a7 Slc25a19 Slc25a21 Slc25a36 Slc26a1 Slc27a2 Slc29a3 Slc30a1 Slc30a5 Slc33a1 Slc35a3 Slc35a5 Slc39a10 Slc39a11 Slc39a7 Slc39a8 Slc39a9 Slc41a2 Slc46a3 Slc49a4 Slc5a8 Slc6a15 Slc6a20b
Slc6a4 Slc6a9 Slc7a13 Slc9a3 Slc9a8 Slc9a9 Slc9d1 Slco3a1 Slitrk3 Slitrk6 Slmap Sltm Smap1 Smarca2 Smcp Smg5 Smim15 Smlr1 Smpd2 Snap29 Snca Snrpn Snx13 Snx27 Snx3
Snx31 Snx9 Soat1 Sos1 Sox6 Spag9 Spata2 Spats2l Spice1 Spsb2 Sptlc1 Sqstm1 Srp19 Srpk1 Srsf10 Ssbp3 Ssx2ip St7l St8sia1 St8sia4 St8sia6 Stard3 Stat6 Stbd1 Steap3
Stk16 Stradb Strn3 Stt3a Stt3b Stx16 Styk1 Sucnr1 Suco Sugct Supt6 Swap70 Syk Syt14 Taf6 Tango2 Tasor Tasor2 Tbc1d19 Tc2n Tcaim Me1 Tent5a Tex2 Tgfbr2
Tgfbrap1 Tgm7 Thrb Timm9 Timp3 Tm9sf1 Tm9sf3 Tm9sf4 Tmed2 Tmed5 Tmed7 Tmem106b Tmem126a Tmem144 Tmem150a Tmem169 Tmem178 Tmem185b Tmem214 Tmem229a Tmem25 Tmem39a Tmem62 Tmem64 Tmem86a
Tmigd1 Tmppe Tmt1b Tnfrsf11a Tnfrsf13b Tnfsf10 Tnpo1 Tom1l1 Tor1aip2 Lcp1 Tpk1 Tpm1 Traf4 Tram1 Tram2 Trappc4 Trappc8 Trdn Treh Trim35 Trim37 Trip12 Trmo Trmt10c Trmt112
Trmt6 Trpc1 Trps1 Tsfm Tsga10 Tspan5 Tstd2 Ttbk2 Ttc27 Ttyh2 Tubgcp4 Tulp3 Tusc2 Twf1 Txnl1 Tyw3 Uap1 Uap1l1 Uba5 Ubap1 Ube2a Ube2q2 Ubfd1 Ubiad1 Ubp1
Ubxn4 Ufm1 Ugcg Ugdh Ugt3a1 Ugt8a Uhmk1 Upf2 Uprt Uros Usp14 Usp16 Usp20 Usp32 Usp39 Usp47 Usp8 Vapa Vcp Veph1 Vill Vldlr Vps37a Vps8 Vstm2b
Vwa1 Wapl Washc4 Washc5 Wdfy1 Wdfy4 Wwp1 Xpo5 Xpr1 Xylt1 Yipf5 Ythdf1 Ythdf3 Ywhah Zbtb1 Zbtb11 Zbtb20 Zbtb24 Zbtb40 Zbtb44 Zc3h15 Zcchc10 Zdhhc2 Zfp277 Zfp445
Zfp507 Zfp641 Zfp830 Zfta Zfyve16 Zmynd15 ZNF444 ZNF449 Znrf2 Zpld1 Zranb2 Zscan29
